Organism: Homo sapiens
Source: Harmonizome dataset Tahoe Therapeutics Tahoe 100M Perturbation Atlas
Set type: drug perturbation
Association: gene-drug perturbation associations by differential expression of gene following drug perturbation
Measurement: gene expression by RNA-seq

Increased expression (100):
FN1, MYH9, FNDC3B, HSPA5, NAMPT, ASPH, NPM1, TRIO, YWHAZ, TBL1XR1, DCBLD2, HSP90AB1, HNRNPA2B1, TFG, FXR1, LAMC2, ELF3, HIF1A, NAV2, RAD21, HMGB2, APP, SLC5A3, HSPA8, ALCAM,
MAL2, HNRNPA1, CD46, SCD, CTNNB1, PARD3, RHEB, MSMO1, CALM2, NCKAP1, KDM3A, TOP2A, PLEC, TNIP1, HNRNPH1, UBE2E2, DSCAM, SMG7, LMO7, PELI1, SPTBN1, RPL4, DHX15, TXNRD1, PAPOLA,
ITGB1, PPP1R15A, MBNL1, ECT2, FHIT, EEF1A1, PGK1, KLF6, ENO1, PTK2, MSN, PTP4A2, DSPP, TMEM131L, PEG10, PRKDC, BHLHE40, RPL3, MYOF, SMAD3, AHNAK, CPNE8, CAPN2, ZBTB10, ACSL3,
ANLN, ANXA1, LRRFIP2, CDC50A, CCNL1, CALR, EZR, RHOA, PALM2AKAP2, PACSIN2, DHX9, RPSA, DENND4A, CTNNA1, H1-4, EIF4G2, NPTN, RUNX1, ARRDC3, ATP2B1, LRRC1, PSMD2, MORF4L1, OSBPL9, ANXA5

Decreased expression (100):
FTL, POTEF, ACTG1, IGFBP3, GAPDH, PTMA, FTH1, RPL35A, HSP90B1, EIF1, IFI27, RAB7A, CSTB, RBM25, TPM4, RPLP1, TMSB10, HLA-B, PABPC1, DTNA, HMGA1, S100A6, ARID4B, IFITM3, HLA-A,
BASP1, KDM5B, FBXO32, P4HA1, IFITM1, ZFP36L1, RCOR1, WSB1, ISG15, ACBD3, RPS8, RPL8, RPL9, FOSL1, MAP3K13, ITGA2, BBX, VEGFA, RPS6, S100A10, S100A9, IFI16, GOLGB1, ABL2, RPS13,
CCND1, TAX1BP1, BLZF1, RPS23, FBXO11, F3, EGR1, KDM2A, GOLGA4, JUP, IFI6, SOX4, RPS29, P4HB, ZSWIM6, GNAS, ARF4, SMURF1, RPS19, SH3KBP1, EIF2AK2, RPLP2, RAB11FIP1, YY1, G0S2,
MT2A, VIM, ARIH1, RAB2A, NPEPPS, FBXL20, POLR2A, RAI14, PPDPF, SEC31A, ENO2, ERBIN, SLC2A3, NUFIP2, UBE2H, HSPB1, TSC22D2, CLDN4, WASF2, RABGEF1, RALA, RPL28, TNFRSF10D, TOP1, RPS12

Gene list: Pitavastatin (Calcium)_NCI-H2347
Pitavastatin (Calcium) perturbation in NCI-H2347 cell line (Tahoe Therapeutics)
